E-4031
Homo sapiens, Enrichr library LINCS L1000 Chem Pert Consensus Sigs

Set type: genes differentially expressed after treatment with a drug or compound
Resource: https://maayanlab.cloud/sigcom-lincs/#/Download

Up-regulated or higher (247):
CASP2, DST, EML3, PALLD, ZNF185, SERPING1, SMAD7, MEF2C, NID1, FLRT3, SIX1, PODXL, FBN2, PLK1, LTF, AKAP12, PLCH1, CCN2, SERPINB9, CD81, TFPI, CYB5R2, MOXD1, MYO6, MGLL,
STMN1, TAC1, CTSD, ATP1A2, TMEM51, MEOX2, CCNA2, STK26, SPP1, IL2RB, ZIC1, HELZ, NOTCH2, SCEL, TNC, MUC5B, NPEPPS, PLAAT3, KPNA3, PRF1, RRP12, EFNB2, SATB2, PTN, MSX1,
NPTX2, FAM3C, SFTPD, PPP1R1A, WASF3, GRB14, VSNL1, SEMA4D, NOTCH1, CEACAM6, CXCL2, ZNF318, PTCH1, TMEM176B, AUTS2, AOC1, DPY19L1, CUL1, SLIT2, GPR88, FKBP11, SMYD3, PFN2, MAB21L1, TUBB2B,
HOXB6, TIMM17A, ME1, LYPD3, MLLT11, ACKR3, SOSTDC1, GALNT14, IFRD2, SLPI, RAB8A, COL4A6, HMGB3, INTS3, GSTA4, GULP1, BMI1, UCHL1, GAL, NR4A2, HPGD, HMG20B, SLC35E2B, LIMCH1, BIN1,
INAVA, COL4A5, HSPA2, CDC20, SRGN, DMXL2, NR2F2, TBX2, ANOS1, CCL13, WASL, C1QA, IMPA2, DAPK1, COMMD3, PDZK1, AKR1B1, AMIGO2, SLC39A8, HOPX, NSF, TSC22D2, FZD7, NAP1L4, CCND2,
AMDHD2, IFITM3, ICMT, NVL, DYNLT1, RUNX3, SMC1A, EPB41L2, FOXC1, IGFBP2, PPP1R3C, PFKFB3, ARHGEF12, LPCAT1, AKR1C1, FZD2, NFAT5, TCERG1, PIGF, TRIP6, FIS1, SETBP1, BHMT2, CALR, HSPB8,
RASGRP1, NKG7, FUT8, CHST2, CCL18, GNAS, CBX1, EZR, SALL1, CCL2, KRT17, CDH2, SUV39H1, ALDH3A1, CCL8, EMP1, GPR137B, SACS, CD320, IGFBP3, MFAP3L, RGS3, SEMA4C, SLC6A8, SLC17A9,
DNAAF1, GPR37, BCHE, MAOB, TSKU, MKNK1, SFTPB, SFTPC, CA2, ATP2A2, COPB2, IPO5, MYH10, DRAM1, MCOLN1, HERC1, LAMA2, CLIC3, OXTR, CLDN4, MCM3, GPATCH8, PRMT1, MAPKAPK2, PJA1,
ADCY1, SFTPA2, ST3GAL5, DCLK1, SNX7, COLEC12, CCL4, BPGM, CNOT4, KANK2, DUSP2, FLRT2, RAMP1, SPON1, CYBA, RUVBL1, TUBB4B, MN1, PLEKHA5, CTSZ, PLA1A, ARL6IP5, SNX11, TMEM259, ID2,
RAP1GAP, APOD, PTGIS, EGR3, DIP2C, CA12, MACF1, BAMBI, IRF4, TUBA1A, TGM2, EVA1B, MALL, CRCT1, DNMT1, FSTL1, EGR2, MSRB1, TIMP3, SLAMF1, CD38, SFN

Down-regulated or lower (239):
FCER1A, KYNU, AHSG, VAMP1, AGTR1, EIF1AY, TFAP2A, CRIP2, CSGALNACT1, PLSCR1, CHGB, FAM111A, TG, CEMIP, HSPA6, CFB, PAH, HPRT1, CXADR, PDE1A, KDM3A, EPHA3, BEX1, CCL20, ANXA3,
FABP4, TFRC, CCN3, GCHFR, BASP1, HSD17B11, TGFBR2, ERAP1, NUPR1, ZFAND1, ALDH3B2, CSTA, CMPK1, DEFA4, PTK2, C3, CKLF, PRG2, NDRG1, MCAM, LRRC15, NTS, CD302, SLC35A3, CPB1,
LXN, MMD, DECR1, DDX3Y, CRISPLD2, KCTD12, APLP2, PANK2, RUBCNL, HDAC9, CDR2L, HHEX, GCA, LYZ, EPCAM, JAG1, ARG2, APOH, DDIT3, SH3TC1, ATF3, GSDMB, CDKN1A, MT1X, FCGBP,
APOB, TAF1D, EBP, FYB1, RXYLT1, UAP1, ATP8B1, ZNF395, KLHL9, CXCL5, ALOX5, LTB, FCN1, VEGFA, ANXA1, UBQLN2, SOD2, ERAP2, MT1H, ZNF652, APOA1, TSHR, DHRS2, SLC25A46, PEG10,
SCML1, CLGN, VPS28, CRIP1, MBNL1, PDIA3, CADM1, FST, APOA2, MRPS16, CHN2, CHI3L2, STEAP1, PGAP3, SORD, SLC38A2, SERPINB2, F5, RRS1, IRAK3, GFOD1, TBC1D8, CLDN1, PLA2G4A, FUBP1,
SLCO3A1, RNASE6, ARG1, KLHL21, CPQ, LY75, VLDLR, PCNA, PSMF1, MCTP1, GCH1, RFK, HERC5, RPS4Y1, MT1F, CLDN8, RNF128, THBD, G0S2, SAT1, INSM1, PDE8B, MT1G, OAT, CEP57,
HMGCS2, CLEC4A, KRT81, CHPT1, FOXE1, LY96, LMO4, DDIT4, DDRGK1, DPYSL3, CDKN1B, PTPRF, ZBTB10, LACTB2, TAL1, GNG4, NDE1, HEBP1, ADAT1, E2F2, PRKAA1, S100A10, TOB1, MX1, PTGER4,
SLC25A13, PCSK1, VNN1, PDLIM1, GLIPR1, CLC, CPE, MSMB, HOXC6, GNAQ, PHACTR4, EPB41L4B, MMP3, DEPP1, PPM1H, FZD6, BANK1, SELL, STXBP2, NPC2, CORO2A, KRT8, HYOU1, COL11A1, S100A6,
TRIM14, ID1, SCD, AZIN1, ABHD4, HLF, LCN2, NUSAP1, GRB7, CEBPD, CANX, IL13RA1, TCEA1, PPOX, DUOX2, KDM5D, GSTZ1, CPVL, ASNS, PLOD2, PCK2, PECR, UCP2, PRPS2, COL10A1,
ST14, SKAP2, TM4SF1, TIMM22, DYRK3, APBB2, SERPINA1, ATP5PD, DCP2, RNF24, MGAM, NSFL1C, ARFGEF1, RAD51C
